Organism: Rattus norvegicus
Source: Enrichr library TG GATES 2020
Set type: genes differentially expressed in rat or human cells and tissues after a compound
Resource: https://toxico.nibiohn.go.jp/english/

Genes (413):
Ifi27l2a, Zfp770, Zfp354a, Oasl2, Slc28a2, Hmmr, Fads1, Hsd17b7, Proser2, Sox4, Ca5a, Tgs1, C8a, E2f1, Agpat3, Asph, RT1-S3, Scarb1, Lrat, Pxmp4, Nr1h4, Sfmbt1, Pxylp1, Plin3, Enpp3,
Ca14, Ddc, Anpep, Isg15, Tfrc, Fads3, Knstrn, Kmt2e, Ifi44, Pabpn1, Nedd9, Igfbp2, Ccnb1, Ppp1r3b, Ugt2b1, Igtp, Insig2, Ube2c, Cyp4f6, Mycbp2, Zfp385b, Tdo2, Serf1, Nampt, Aldh1l2,
Mrps33, Pbk, Junb, Dact1, Dtx3l, Cdca3, Zdhhc2, Herc4, Ddit3, Elovl5, Hsd3b7, Irf7, Gnmt, Dhcr7, Krt6c, Serpine2, RT1-Ba, Rb1, Abcb1a, Cacna1f, Zhx1, RT1-Da, Acsf2, Gramd2b, Cby1,
Tle1, Arl6ip1, St6galnac4, Abcg5, Dcn, Erap1, NUDT10, Ppia, Sulf2, Ifitm3, Ggct, Fabp5, Gga2, Nfil3, Gmppb, Atp2b2, Tead1, Prc1, Atp11c, Arhgef26, Klf10, Slc43a1, Mgst3, Gmnn, Arhgap11a,
Rnd3, Arid4b, Per2, Esm1, Spink1, Mturn, Tnfrsf9, Eci3, Lpar6, Smad7, Syngr1, Ca2, Cavin2, Plxna2, Mrpl51, Apoa1, Hes6, Ablim1, Akr1c3, Rbl1, Gpr108, Fmo5, Nusap1, Grem2, Cidec,
Apol7a, Hnrnpa1, Zfp385a, Ncoa1, Tsc22d1, C4bpb, Alas2, Mx2, Tbc1d31, Il6st, Lrpprc, Tmem140, Inmt, LOC100912167, Tc2n, Nr1d2, Psmb8, Top2a, Arl4d, Tada1, Lrfn5, Tmem144, Tbc1d14, Plekha4, Nucb2,
RT1-Db1, Irf9, Rtp4, Ms4a6a, Exph5, Bcar3, Nuf2, Zscan26, Fads2, Sh3bp5, Stard4, Tmem98, Baz1a, Fdps, Ly6e, Dpt, TRIM34B, Psmb10, Cyp4a8, Foxa2, Pclaf, AMD2, Fxr1, Enpp2, Hacl1,
Hmgcs1, Rtn4, Gstp1, Slfn3, Fbxo46, Dap, Plaat3, Slc35b4, Rhbdf1, Frat2, Parp9, GM4961, Ccna2, Jak3, Rnf125, Sectm1b, Tnfsf13, Abcc2, Oas1a, Aurka, Aldh1b1, Trafd1, Tat, Rasgef1b, LOC120102855,
Slc6a6, Aldh1l1, Otud1, Depdc1, Cdk1, Ptprk, Nr0b2, Cyp51, Sun1, Acsm5, Fgfr3, Akr1b7, Akr7a3, Mat2a, Slc43a2, Nudt4, Gstm2, Brd1, Pde2a, Gucy1b2, Ccnb2, IRGM1, Snap29, Itga7, Stra6l,
Klf12, Tspan31, Srxn1, Dact2, Asxl2, Prlr, Cdc20, Rnpepl1, Cela1, Jam2, Tlcd4, Akr1c8, Lhx2, Ptprs, Parp12, Foxn2, Acadvl, Dctpp1, Acsm2, Sqle, Fabp12, Bckdk, Ccdc80, Plce1, Slc4a4,
Zfp189, Ppm1l, Pla2g12a, Ubxn2a, Tmem176b, Scn1b, Ncoa5, Atp8b1, Ccng1, Kif20a, Adamtsl4, Ltc4s, Dsc2, Slc13a3, Mkrn1, Sbk1, Ptger3, Alas1, Chd1l, Zfp36l2, Slc17a3, Ca3, Olr1500, Card10, Asxl1,
Ccnt2, Tsku, Usp2, Ppp4r2, Sult2a6, Arhgap24, Reep6, Mad2l1, Slc2a5, Plk1, Rnpc3, Racgap1, Gria3, Gpnmb, Col4a5, Hbb-b1, Lrrc59, Nln, Akap8l, Cpt1a, Tiparp, Tmem123, Rnf19a, Herc6, Kif22,
Mcm3, LOC100911946, Nos1ap, Rnf5, Ociad2, Foxh1, Abca1, Poteml2, Acaca, Lyst, Aig1, Cdkn3, Icoslg, Epcam, Irs2, Adss1, Axl, Bst2, Lgals9, Slc22a8, Ltbp4, Rcbtb1, Gpt2, Mki67, Cyp26b1,
Abtb3, Plcxd2, Nat8, Pdlim1, Nr1d1, Fgl1, Crot, Idi1, Lect2, C1rl, C1S1, Spc25, Egr1, Gcgr, Srd5a1, Dlgap1, Meox2, Cxcl13, Tm7sf2, Ifit3, Epha3, Mmd2, Yipf1, Phrf1, Slc1a2,
Gstm7, Nrbp2, Slco1a4, Klhl24, Nox4, Eed, Dusp1, Orm1, Brd4, Decr2, Hes1, Cish, Gsto1, Abcg8, Acadsb, Lbp, Elovl2, Nfat5, Zpr1, Fmo1, Prxl2b, Herpud1, Acss3, Abhd2, Cnpy3,
LOC100912449, Myc, Tkfc, Jun, Slc27a5, Akr1c1, Mt2, Gas6, Stat3, Sh3gl3, Mx1, Pkdcc, Cavin3, Ect2, Ces1d, Zdhhc14, Tcf19, Avpr1a, Aqp8, Trim24, Ip6k2, Psmb9, Rbbp8, Irgm2, Prmt2ip,
Pcdh18, Fdx2, Lmnb1, Rbp1, Cemip2, Gstm1, Cyp26a1, Erbb4, Cyp8b1, Lamp2, Mrpl14, Papss2, Higd1a

Gene set: 7d VA
